# LJP006 MCF10A 3H-lapatinib-10

Organism: Homo sapiens
Source: Enrichr library LINCS L1000 Chem Pert
Set type: genes differentially expressed after treatment with a drug or compound
Resource: https://clue.io/

Up-regulated or higher (59):
- ABHD4 (abhydrolase domain containing 4, N-acyl phospholipase B)
- AKR1C1 (aldo-keto reductase family 1 member C1)
- AKR1C3 (aldo-keto reductase family 1 member C3)
- ALDH1A1 (aldehyde dehydrogenase 1 family member A1)
- ALOX5 (arachidonate 5-lipoxygenase)
- BCHE (butyrylcholinesterase)
- C4BPA (complement component 4 binding protein alpha)
- C7 (complement C7)
- CDK14 (cyclin dependent kinase 14)
- CITED2 (Cbp/p300 interacting transactivator with ED-rich tail 2)
- CLU (clusterin)
- COL4A3 (collagen type IV alpha 3 chain)
- CPA3 (carboxypeptidase A3)
- CRYAB (crystallin alpha B)
- CXCL5 (C-X-C motif chemokine ligand 5)
- DEPP1 (DEPP autophagy regulator 1)
- DSE (dermatan sulfate epimerase)
- EPHX1 (epoxide hydrolase 1)
- ERBB2 (erb-b2 receptor tyrosine kinase 2)
- FGFR2 (fibroblast growth factor receptor 2)
- FGG (fibrinogen gamma chain)
- FTH1 (ferritin heavy chain 1)
- GJA1 (gap junction protein alpha 1)
- GPRC5B (G protein-coupled receptor class C group 5 member B)
- GRN (granulin precursor)
- GSTZ1 (glutathione S-transferase zeta 1)
- HEBP2 (heme binding protein 2)
- HMGN3 (high mobility group nucleosomal binding domain 3)
- ID2 (inhibitor of DNA binding 2)
- ID3 (inhibitor of DNA binding 3)
- MAN1A1 (mannosidase alpha class 1A member 1)
- MAP3K5 (mitogen-activated protein kinase kinase kinase 5)
- NMU (neuromedin U)
- NUPR1 (nuclear protein 1, transcriptional regulator)
- PAPSS2 (3'-phosphoadenosine 5'-phosphosulfate synthase 2)
- PDCD4 (programmed cell death 4)
- PDGFC (platelet derived growth factor C)
- PIK3R1 (phosphoinositide-3-kinase regulatory subunit 1)
- PTGIS (prostaglandin I2 synthase)
- RARRES2 (retinoic acid receptor responder 2)
- RGS2 (regulator of G protein signaling 2)
- SELENOP (selenoprotein P)
- SERPINA3 (serpin family A member 3)
- SERPING1 (serpin family G member 1)
- SFTPB (surfactant protein B)
- SFTPC (surfactant protein C)
- SNX10 (sorting nexin 10)
- SOD2 (superoxide dismutase 2)
- SOX4 (SRY-box transcription factor 4)
- SULT1A1 (sulfotransferase family 1A member 1)
- TCF4 (transcription factor 4)
- TMEM45A (transmembrane protein 45A)
- TMT1A (thiol methyltransferase 1A)
- TPD52L1 (TPD52 like 1)
- TSC22D3 (TSC22 domain family member 3)
- TUBA1A (tubulin alpha 1a)
- TXNIP (thioredoxin interacting protein)
- VAV3 (vav guanine nucleotide exchange factor 3)
- VNN1 (vanin 1)

Down-regulated or lower (100):
- EMP1 (epithelial membrane protein 1)
- SOWAHC (sosondowah ankyrin repeat domain family member C)
- AREG (amphiregulin)
- MAP1B (microtubule associated protein 1B)
- AQP3 (aquaporin 3 (Gill blood group))
- EREG (epiregulin)
- DUSP6 (dual specificity phosphatase 6)
- DUSP5 (dual specificity phosphatase 5)
- HBEGF (heparin binding EGF like growth factor)
- CARD10 (caspase recruitment domain family member 10)
- CEACAM1 (CEA cell adhesion molecule 1)
- PRSS2 (serine protease 2)
- SORL1 (sortilin related receptor 1)
- SNAP25 (synaptosome associated protein 25)
- HES1 (hes family bHLH transcription factor 1)
- TFF1 (trefoil factor 1)
- BHLHE40 (basic helix-loop-helix family member e40)
- HBB (hemoglobin subunit beta)
- CCN1 (cellular communication network factor 1)
- SPRY2 (sprouty RTK signaling antagonist 2)
- NRIP1 (nuclear receptor interacting protein 1)
- TSPAN8 (tetraspanin 8)
- RPIA (ribose 5-phosphate isomerase A)
- PRSS3 (serine protease 3)
- ARHGEF2 (Rho/Rac guanine nucleotide exchange factor 2)
- IER3 (immediate early response 3)
- PLAUR (plasminogen activator, urokinase receptor)
- TIPARP (TCDD inducible poly(ADP-ribose) polymerase)
- ELK3 (ETS transcription factor ELK3)
- EFNB2 (ephrin B2)
- MAFF (MAF bZIP transcription factor F)
- MYC (MYC proto-oncogene, bHLH transcription factor)
- G0S2 (G0/G1 switch 2)
- FHL2 (four and a half LIM domains 2)
- S100A12 (S100 calcium binding protein A12)
- EGR2 (early growth response 2)
- JUNB (JunB proto-oncogene, AP-1 transcription factor subunit)
- PHLDA1 (pleckstrin homology like domain family A member 1)
- EGR3 (early growth response 3)
- CRISP3 (cysteine rich secretory protein 3)
- CBR3 (carbonyl reductase 3)
- DDX21 (DExD-box helicase 21)
- RPS4Y1 (ribosomal protein S4 Y-linked 1)
- LGR5 (leucine rich repeat containing G protein-coupled receptor 5)
- SLC16A3 (solute carrier family 16 member 3)
- ALDH1A3 (aldehyde dehydrogenase 1 family member A3)
- F3 (coagulation factor III, tissue factor)
- ITGA6 (integrin subunit alpha 6)
- IL1B (interleukin 1 beta)
- RUNX3 (RUNX family transcription factor 3)
- NRN1 (neuritin 1)
- ADM (adrenomedullin)
- SERPINB2 (serpin family B member 2)
- IER2 (immediate early response 2)
- SPTBN1 (spectrin beta, non-erythrocytic 1)
- SOX9 (SRY-box transcription factor 9)
- FOSL1 (FOS like 1, AP-1 transcription factor subunit)
- DKK1 (dickkopf Wnt signaling pathway inhibitor 1)
- KRT17 (keratin 17)
- S100A2 (S100 calcium binding protein A2)
- STEAP1 (STEAP family member 1)
- GALNT6 (polypeptide N-acetylgalactosaminyltransferase 6)
- HMGA2 (high mobility group AT-hook 2)
- STMN2 (stathmin 2)
- CSNK1E (casein kinase 1 epsilon)
- GDF15 (growth differentiation factor 15)
- LDLR (low density lipoprotein receptor)
- L1CAM (L1 cell adhesion molecule)
- CCN2 (cellular communication network factor 2)
- KDM5D (lysine demethylase 5D)
- HAS2 (hyaluronan synthase 2)
- C2CD2 (C2 calcium dependent domain containing 2)
- SPRY4 (sprouty RTK signaling antagonist 4)
- LIF (LIF interleukin 6 family cytokine)
- ADORA2B (adenosine A2b receptor)
- FEZ1 (fasciculation and elongation protein zeta 1)
- MAT2A (methionine adenosyltransferase 2A)
- TEX10 (testis expressed 10)
- SLC25A46 (solute carrier family 25 member 46)
- ADRB2 (adrenoceptor beta 2)
- DDX3Y (DEAD-box helicase 3 Y-linked)
- ETS2 (ETS proto-oncogene 2, transcription factor)
- CCND1 (cyclin D1)
- PHLDA2 (pleckstrin homology like domain family A member 2)
- NELL2 (neural EGFL like 2)
- EPHA2 (EPH receptor A2)
- NR4A3 (nuclear receptor subfamily 4 group A member 3)
- SCD (stearoyl-CoA desaturase)
- DUSP4 (dual specificity phosphatase 4)
- H1-0 (H1.0 linker histone)
- FGFBP1 (fibroblast growth factor binding protein 1)
- RRS1 (regulator of ribosome synthesis 1)
- AMIGO2 (adhesion molecule with Ig like domain 2)
- PTPN12 (protein tyrosine phosphatase non-receptor type 12)
- EGR1 (early growth response 1)
- TM4SF1 (transmembrane 4 L six family member 1)
- KLF10 (KLF transcription factor 10)
- CEACAM6 (CEA cell adhesion molecule 6)
- PTPRO (protein tyrosine phosphatase receptor type O)
- CEACAM5 (CEA cell adhesion molecule 5)
